Organism: Mus musculus
Source: Enrichr library RNAseq Automatic GEO Signatures Mouse
Set type: genes differentially expressed between conditions of a GEO RNA-seq study

Up-regulated or higher (250):
Lxn, Rasa3, Gm8895, Sh2b2, Cdc42ep3, Cxcl12, Lepr, Hs3st3b1, Gm3883, Kcnma1, Pdlim3, Nos1ap, Tbx15, Tnfaip3, 1600014C10Rik, Serpina1e, Rnf150, Samd14, Gbx2, Itih3, Plvap, Aqp1, Prss12, B4galnt1, Amph,
Tacr1, Slc1a3, Clec14a, Art4, Angpt2, Gm10600, Lhpp, Gem, Rasa4, Notch3, Il7, Abcb1b, S1pr3, Tifa, Slco2a1, Sorcs2, Spib, Dclk1, Hspa1b, Slc7a11, Rai14, Gpam, Rrad, Dsc3, Hspa1a,
Hoxd9, Vegfc, Tpm1, Sohlh2, Colq, Itga1, Pde2a, Mgat3, Ugcg, Vdr, Dnajc6, Adamts13, Traf1, Pla2g2d, Mylk, Ripply3, Pcdh15, Syt13, Cdh4, Nr2f1, Wnt6, Zmynd15, Tlr1, Nfkb2, Bace2,
Tpm2, Ccl2, Parm1, Tent5c, Chst2, Ccl21a, Cldn13, Tnn, Psd, Adora2a, Serpina1b, Mlc1, Nfkbie, Gm7694, Gpr88, Des, Slc2a1, Bst1, Slc32a1, Mfge8, Serpina3i, Adam12, Plekhg2, Tmtc1, Myh11,
Cemip, Hivep3, Ager, Arrb1, Far2, Six1, Fmod, Vcam1, Tnfsf13b, Ccl19-ps1, Serpina3h, Adamts20, Ntng1, Cubn, Slc7a7, Ch25h, Birc3, H2-Q7, Gpr176, Serpina1c, Colec11, Ctsc, Tbx18, Col23a1, Hdac9,
S1pr1, Plcl2, Hcn2, Slc15a3, Gm5859, Tagln, Synpo2, Hoxd4, Akr1c13, Madcam1, Fas, CR974586.3, Csmd1, Dnajb1, Aif1, Kcne4, Nfasc, Ctss, Col6a4, Ccl21f, Ltbp2, Il1r1, Ccl19, Slc8a2, Akr1cl,
Slc22a3, Rtn4r, Insrr, Bglap3, Htr1f, Fndc7, Irf8, Relt, Lag3, Gm13889, Rhbdl3, Sting1, Acacb, Acta2, Ndnf, Dlg2, Apoe, Thbs2, Tmem132a, Enpp2, Tcerg1l, Ccl19-ps5, Arhgdib, Hoxc6, Epas1,
Gm8893, Scube3, Apol11b, Irag1, Frmd5, Cldn1, Hoxd8, Icam1, Nuak1, Cd74, Foxf1, Pde1b, Serpina11, Mdk, Cacna1c, Smap2, Serpina1d, Sncaip, Serpina3e-ps, Fhod1, Ccl19-ps4, Fam217b, Fam43a, Aldh3a1, Ppard,
Csf2rb2, Serpina10, Cxcl13, Chrdl1, Unc5c, Tenm3, Exoc3l4, Slco2b1, Ntrk1, H2-M2, Tmem200b, Mmd, Serpina1a, Tmem151b, Hs3st3a1, Wdr86, Serpina3g, Slc36a2, Gjc1, Cntfr, Osmr, Adra2a, Rgs16, Ly6k, Csf2rb,
Mras, Hgf, Mybpc1, Srgn, Tmem132c, Adamts17, Dnah9, Prodh, Shisa3, Gfra2, Cxcr4, Nckap5, Isyna1, Mark1, Lingo1, Trim65, Foxs1, Pakap, Lhx8, Hsph1, Atcay, Tgfbi, Map3k14, Il27ra, Speg

Down-regulated or lower (250):
Camk2n1, Etv5, Fhl1, Anxa5, C1qtnf2, Vgll3, Adamts15, Gask1b, Galm, Enpp3, Aff3, Olfml2a, Arhgap20, Trpv4, Efnb2, Kcnk5, Sfrp1, Dnm1, Scd1, Vegfd, Akap19, Ackr4, Cilp, Plp2, Spon2,
Fmo2, Cd34, Fzd4, Cxxc5, Kcnn3, Hand2, Smoc2, Chrm3, Bcat1, Atp6v0e2, Klf14, Tacc2, Pycr1, Ogn, Scara5, Mpped2, Cacnb4, Rgmb, Ces1d, Ccn3, Nrcam, Fam13c, Snrpn, Cyb5r3, Mn1,
Tbc1d4, Arhgef10, Ngf, Carhsp1, Sema3d, Snx24, Mfap5, Gadd45a, Fxyd6, Adam19, Gja1, Eln, Maf, Dstn, Lhfpl2, Fam171a1, Tll2, Sgms2, Kcnb1, Sytl2, Dlk1, Anxa3, Timp2, Susd5, Ackr3,
Pcsk6, Sema3c, Adgrd1, Rassf5, Gpc3, Lgi2, Mfap4, Rspo3, Efna5, Lrrc8d, Rin3, Cacna1a, Ldb2, Tmem45a, Wnt9a, Prokr1, Fads6, Bmp6, Fam117a, Fibin, Cd276, Smtnl2, Card10, Adamtsl5, Cadm3,
Nedd4l, AI464131, Rtl9, 9330159F19Rik, Wnt2b, Hspg2, Me1, Aldh1a1, Gpr153, Antxr2, Kctd9, Pcdh12, Fbln2, Lpin3, Col4a3, Ntn1, Slc6a6, Mgp, Col8a2, Ptgis, Scrn1, Efhd1, Anpep, Lrrn4cl, Ptk2b,
Bag1, Hr, Rtkn, Lrp4, Krt80, Arhgap28, Atp2b4, Slc7a8, Ablim1, Nbl1, Akap12, Sec16b, Ppp2r2b, Klhl13, Adcy7, Ugp2, Chp1, Gsta3, Ntn4, Ndrg4, Slc6a2, Tshz2, Opcml, Cmklr1, Fbln1,
Abca6, Ptgs1, Lrrc32, Igf2r, Slit2, Adk, Adam22, Kcp, Cyb561, Tnfrsf11b, Ston2, Col4a5, Neo1, P2ry14, Cd55, Wt1, Plxdc2, Rtl3, Colgalt2, Lbp, Cuedc1, Nipal3, Dhx32, Phlpp1, Tm4sf1,
Flrt2, Niban1, Arhgef3, Slc25a24, Trib3, Tcf21, Adamts2, Rarb, Qpct, Ca8, Egflam, Nalcn, Notum, Gdf10, Sfrp4, Kif1a, Diaph1, Maml3, Iqgap2, Slc40a1, Nid1, Pik3c2b, Nkx2-3, Gask1a, Loxl2,
Mest, Plekha6, C5ar1, Dpp4, Adamts19, Gabrb2, Ebf2, St6gal1, P2ry1, Podn, Pcolce2, Ar, Mcf2l, Clic6, Add3, Ece1, Isl1, Lrrn2, Clcn5, Fxyd5, C2cd4b, Lsp1, Prss23, Aldh1a2, Itpr3,
Ahnak2, Adamts16, Serpine2, Nkain4, Pcsk5, Lsamp, Adamtsl1, Iyd, Dock11, Pdgfd, Zfpm1, Slc4a4, Col4a4, Meis1, Tmem100, Lgi4, Itgbl1, Plat, Nqo2, Zeb1, Fbn1, Abca3, Mamdc2, Armh4, Zfp827

Gene list: Ccl21 Antigen-Expressing Networks Autoimmune GSE130979 3
Study: GSE130979
